# Rutin (trihydrate)_SNU-423

Organism: Homo sapiens
Source: Harmonizome dataset Tahoe Therapeutics Tahoe 100M Perturbation Atlas
Set type: drug perturbation
Association: gene-drug perturbation associations by differential expression of gene following drug perturbation
Measurement: gene expression by RNA-seq

Rutin (trihydrate) perturbation in SNU-423 cell line (Tahoe Therapeutics)

Increased expression (100):
- SOD2 (superoxide dismutase 2)
- FN1 (fibronectin 1)
- MYH9 (myosin heavy chain 9)
- FNDC3B (fibronectin type III domain containing 3B)
- NAV2 (neuron navigator 2)
- TRIO (trio Rho guanine nucleotide exchange factor)
- DCBLD2 (discoidin, CUB and LCCL domain containing 2)
- FRMD4A (FERM domain containing 4A)
- HSP90AB1 (heat shock protein 90 alpha family class B member 1)
- MYOF (myoferlin)
- SPTBN1 (spectrin beta, non-erythrocytic 1)
- FLNA (filamin A)
- MSN (moesin)
- TNIP1 (TNFAIP3 interacting protein 1)
- PDE10A (phosphodiesterase 10A)
- OGA (O-GlcNAcase)
- SMAD3 (SMAD family member 3)
- CENPF (centromere protein F)
- VCL (vinculin)
- CADM1 (cell adhesion molecule 1)
- USP9X (ubiquitin specific peptidase 9 X-linked)
- ARRDC3 (arrestin domain containing 3)
- ITGB1 (integrin subunit beta 1)
- TENT5A (terminal nucleotidyltransferase 5A)
- RB1CC1 (RB1 inducible coiled-coil 1)
- STAT1 (signal transducer and activator of transcription 1)
- HUWE1 (HECT, UBA and WWE domain containing E3 ubiquitin protein ligase 1)
- PABPC1 (poly(A) binding protein cytoplasmic 1)
- SPAG9 (sperm associated antigen 9)
- HIF1A (hypoxia inducible factor 1 subunit alpha)
- HIVEP2 (HIVEP zinc finger 2)
- IGFN1 (immunoglobulin like and fibronectin type III domain containing 1)
- PHLDB2 (pleckstrin homology like domain family B member 2)
- DST (dystonin)
- MKI67 (marker of proliferation Ki-67)
- EEF1A1 (eukaryotic translation elongation factor 1 alpha 1)
- HELZ (helicase with zinc finger)
- PCBP2 (poly(rC) binding protein 2)
- ZMIZ1 (zinc finger MIZ-type containing 1)
- HNRNPA1 (heterogeneous nuclear ribonucleoprotein A1)
- ZNF292 (zinc finger protein 292)
- ELL2 (elongation factor for RNA polymerase II 2)
- LAMP2 (lysosome associated membrane protein 2)
- SPARC (secreted protein acidic and cysteine rich)
- ANLN (anillin, actin binding protein)
- JMJD1C (jumonji domain containing 1C)
- EEF2 (eukaryotic translation elongation factor 2)
- NAMPT (nicotinamide phosphoribosyltransferase)
- TNS3 (tensin 3)
- FHIP1A (FHF complex subunit HOOK interacting protein 1A)
- ACTN4 (actinin alpha 4)
- AFDN (afadin, adherens junction formation factor)
- TOP2A (DNA topoisomerase II alpha)
- PICALM (phosphatidylinositol binding clathrin assembly protein)
- SBF2 (SET binding factor 2)
- CCNL1 (cyclin L1)
- SHB (SH2 domain containing adaptor protein B)
- FNIP1 (folliculin interacting protein 1)
- COL6A3 (collagen type VI alpha 3 chain)
- CEP250 (centrosomal protein 250)
- PRELID2 (PRELI domain containing 2)
- ATXN1 (ataxin 1)
- FLNB (filamin B)
- LOXL2 (lysyl oxidase like 2)
- CTNNB1 (catenin beta 1)
- APLP2 (amyloid beta precursor like protein 2)
- KDM6A (lysine demethylase 6A)
- ICAM1 (intercellular adhesion molecule 1)
- TSC22D2 (TSC22 domain family member 2)
- NPM1 (nucleophosmin 1)
- EXT1 (exostosin glycosyltransferase 1)
- UBA6 (ubiquitin like modifier activating enzyme 6)
- MX1 (MX dynamin like GTPase 1)
- COL8A1 (collagen type VIII alpha 1 chain)
- KLF7 (KLF transcription factor 7)
- TRIP12 (thyroid hormone receptor interactor 12)
- RBM39 (RNA binding motif protein 39)
- MICAL2 (microtubule associated monooxygenase, calponin and LIM domain containing 2)
- CKAP5 (cytoskeleton associated protein 5)
- RTN4 (reticulon 4)
- DIAPH3 (diaphanous related formin 3)
- GALNT2 (polypeptide N-acetylgalactosaminyltransferase 2)
- GOLGA4 (golgin A4)
- PHC3 (polyhomeotic homolog 3)
- HNRNPA2B1 (heterogeneous nuclear ribonucleoprotein A2/B1)
- NEDD4L (NEDD4 like E3 ubiquitin protein ligase)
- PRKCSH (PRKCSH beta subunit of glucosidase II)
- AKAP13 (A-kinase anchoring protein 13)
- PTPRJ (protein tyrosine phosphatase receptor type J)
- DENND5A (DENN domain containing 5A)
- KIF4A (kinesin family member 4A)
- CORO1C (coronin 1C)
- VMP1 (vacuole membrane protein 1)
- DUSP5 (dual specificity phosphatase 5)
- ESYT2 (extended synaptotagmin 2)
- ADAR (adenosine deaminase RNA specific)
- DYNC1H1 (dynein cytoplasmic 1 heavy chain 1)
- EPB41L2 (erythrocyte membrane protein band 4.1 like 2)
- SFPQ (splicing factor proline and glutamine rich)
- EDIL3 (EGF like and discoidin domains 3)

Decreased expression (100):
VIM, HLA-B, IGFBP3, IER3, FTL, AKAP12, TPT1, MARCKS, GAPDH, TMSB10, GLIS3, HMGA2, MT2A, HSP90B1, PAPPA, HSPA5, BTG1, HLA-A, FTH1, ZMYND8, RPS6, RPS8, BASP1, CDH13, NDRG1,
ADM, B2M, SLC38A1, PNRC1, NAP1L1, STC1, RPL35A, WSB1, RPLP1, RPLP2, SFRP1, GNAS, RAI14, CTSD, RPS24, PTMA, KCNMA1, HLA-E, IFI16, CLMP, LOX, IFITM3, SQSTM1, ZFP36L1, SAMD3,
RAB7A, RPL37A, EIF1, RPS3, CD44, ARFGAP3, RPS13, RPL12, PLIN2, TMEM132D, ARL4C, LOC102724023, CAVIN1, ACTG1, COL1A1, IQCJ-SCHIP1, DIAPH2, ZCCHC7, MMP12, TCEAL9, RPL37, RPS19, CANX, RPL31, RPL7A,
RPS27A, RACK1, GDF15, RPL9, RPL34, RPL23, EFNA5, EGR1, NRN1, MAGI2, IMMP2L, TCEAL4, FRMPD4, SCD, RND3, RPL38, TBCA, RPL36A, P4HA2, RPL26, VDAC1, ZBTB20, INHBA, RPS29, AFF3
